Organism: Homo sapiens
Source: Harmonizome dataset Carcinogenome Chemical Perturbation Carcinogenicity Signatures
Set type: small molecule perturbation
Association: gene-small molecule perturbation associations by differential expression of gene following small molecule perturbation
Measurement: gene expression by L1000 assay

Increased expression (36):
P4HA2, LGMN, PLSCR3, TLR6, ITPKA, PLEKHJ1, SNX11, TMLHE, LSR, DENND1C, PRR7, MAMLD1, GTPBP8, VSTM4, KCNF1, HS3ST3A1, DENND5B, SYTL2, LILRA1, CREB5, NPTXR, HEY2, SIRT3, TAS2R4, IGSF1,
NOD1, AAMDC, CPLX2, CLNS1A, EPHA4, FRAS1, ADGRE3, C2CD2, ALG8, LYRM9, UNC5C

Decreased expression (8):
DUSP6 PSMD10 ADI1 S100P FASTKD5 TARBP1 SLC4A2 VAT1

Gene list: CRCGN015_HEPG2_48H:I05
monoethylhexylphthalate 33.66 um perturbation at 48 h in HEPG2 (Carcinogenome)
